Organism: Homo sapiens
Source: Harmonizome dataset LINCS L1000 CMAP Signatures of Differentially Expressed Genes for Small Molecules
Set type: small molecule perturbation
Association: gene-small molecule associations by differential expression of gene following small molecule perturbation
Measurement: gene expression by L1000 assay

Increased expression (69):
- PTPRO (protein tyrosine phosphatase receptor type O)
- IL1A (interleukin 1 alpha)
- PIH1D1 (PIH1 domain containing 1)
- SLC1A4 (solute carrier family 1 member 4)
- GADD45B (growth arrest and DNA damage inducible beta)
- IL1B (interleukin 1 beta)
- 1060P11.3
- LAT2 (linker for activation of T cells family member 2)
- WIPI1 (WD repeat domain, phosphoinositide interacting 1)
- VGLL4 (vestigial like family member 4)
- STC1 (stanniocalcin 1)
- RGS1 (regulator of G protein signaling 1)
- SERPINF1 (serpin family F member 1)
- AREG (amphiregulin)
- ITGA5 (integrin subunit alpha 5)
- PRUNE2 (prune homolog 2 with BCH domain)
- COPS7A (COP9 signalosome subunit 7A)
- MX1 (MX dynamin like GTPase 1)
- C2CD2 (C2 calcium dependent domain containing 2)
- PLAU (plasminogen activator, urokinase)
- BTG2 (BTG anti-proliferation factor 2)
- NEDD4L (NEDD4 like E3 ubiquitin protein ligase)
- CAB39 (calcium binding protein 39)
- COL9A2 (collagen type IX alpha 2 chain)
- BEX4 (brain expressed X-linked 4)
- DSC2 (desmocollin 2)
- AMIGO2 (adhesion molecule with Ig like domain 2)
- CCDC92 (coiled-coil domain containing 92)
- PLXNC1 (plexin C1)
- PEG3 (paternally expressed 3)
- SCG5 (secretogranin V)
- SLC7A5 (solute carrier family 7 member 5)
- SGK1 (serum/glucocorticoid regulated kinase 1)
- ANGPTL2 (angiopoietin like 2)
- MAGED2 (MAGE family member D2)
- TCEAL2 (transcription elongation factor A like 2)
- MMP1 (matrix metallopeptidase 1)
- NDRG1 (N-myc downstream regulated 1)
- BASP1 (brain abundant membrane attached signal protein 1)
- DDIT4 (DNA damage inducible transcript 4)
- WDTC1 (WD and tetratricopeptide repeats 1)
- H1-2 (H1.2 linker histone, cluster member)
- SLC38A1 (solute carrier family 38 member 1)
- TRIB3 (tribbles pseudokinase 3)
- IGFBP3 (insulin like growth factor binding protein 3)
- CDH3 (cadherin 3)
- THBS2 (thrombospondin 2)
- ACKR3 (atypical chemokine receptor 3)
- RTN2 (reticulon 2)
- PHGDH (phosphoglycerate dehydrogenase)
- FST (follistatin)
- BLNK (B cell linker)
- CDKN1A (cyclin dependent kinase inhibitor 1A)
- YPEL5 (yippee like 5)
- SPAG4 (sperm associated antigen 4)
- NET1 (neuroepithelial cell transforming 1)
- MVP (major vault protein)
- RARRES2 (retinoic acid receptor responder 2)
- SPON2 (spondin 2)
- VSNL1 (visinin like 1)
- TMEM158 (transmembrane protein 158)
- GREM1 (gremlin 1, DAN family BMP antagonist)
- SLC2A3 (solute carrier family 2 member 3)
- SULF1 (sulfatase 1)
- INHBA (inhibin subunit beta A)
- PEG10 (paternally expressed 10)
- MMP3 (matrix metallopeptidase 3)
- RGS10 (regulator of G protein signaling 10)
- ITGB7 (integrin subunit beta 7)

Decreased expression (42):
TSPAN8, AQP3, STEAP3, WDR12, CDC25B, PRAME, PCDH9, RRP12, CLU, TMEM97, MAPKAPK3, DDX21, ANPEP, LIPT1, SRM, GLA, PUS7, UBE2E3, CYP1B1, FOXO1, DPH2, GPRC5A, TGM2, GNA11, HK1,
CDC25A, ZW10, EIF5A, TSPYL5, TMEM33, SLC25A15, LAPTM4B, TIMM13, PPAT, PAICS, SEH1L, USP7, SLC35F2, ABCC3, CTSG, HPGD, TBC1D8

Gene set: BRD-K86284654_Alfacalcidol_PC3_24.0_h_10.0_um
